E-Cadherin Invasion Metastasis Multiple GSE114011 1
Mus musculus, Enrichr library RNAseq Automatic GEO Signatures Mouse

Study: GSE114011
Set type: genes differentially expressed between conditions of a GEO RNA-seq study

Up-regulated or higher (250):
2900026A02Rik, 4833439L19Rik, Acsl5, Actn1, Adamts4, Adamts5, Adamts7, Adamtsl4, Akirin2, Alcam, Ankrd1, Anxa11, Anxa3, Arhgef17, Arid5b, Asah1, Asap1, B3gnt2, Baz1a, Bcar1, Bcr, Bst2, Bysl, Cacna1a, Camk2n1,
Capns2, Card10, Ccdc141, Ccdc68, Ccl20, Ccn5, Cdc42ep1, Cfap43, Cldn7, Clu, Cnn2, Colgalt1, Coq10b, Coro6, Cp, Cpe, Cpt1a, Crip2, Csmd1, Cth, Cttnbp2nl, Cxcl16, Ddx27, Depdc7, Desi1,
Dhx38, Diaph1, Dlc1, Dock5, Dtx4, Dusp18, Eaf1, Eeig2, Efhb, Emp1, Enpp4, Epn2, Eps8l1, Esyt2, Ext1, F2rl1, Faah, Fam107b, Fam177a, Fbxo33, Fibin, Filip1l, Fndc3b, Foxj1, Frmd6,
Fxyd2, Gabre, Gadd45gip1, Gcnt2, Rgs16, Gdnf, Glis3, Glud1, Heg1, Herc2, Hsph1, Ier5l, Il18r1, Il18rap, Ildr1, Irf7, Itga3, Itga7, Kalrn, Klf6, Klhdc4, Klhl21, Kras, Krt8, Large1,
Lgals8, Lgr6, Lhfpl2, Litaf, Lmna, Loxl4, Lpcat2, Lrrc8b, Ltbp1, Lzts2, Maea, Maml1, Map3k20, Marchf5, Mast2, Mex3d, Mfhas1, Mgat4a, Mgat5, Mindy3, Morc4, Mri1, Mtf1, Myh9, Myof,
Nacc1, Naf1, Ncs1, Ndfip1, Nfatc1, Nfkb1, Nfkb2, Nfkbie, Ngf, Nipal3, Nkd2, Nt5e, Nuak2, Nucb1, Odaph, Odc1, Osbpl3, Pacsin2, Padi4, Pak2, Pak3, Pam, Pappa, Parp12, Parva,
Pawr, Pctp, Pdcd6ip, Pde1c, Pde4d, Pdlim5, Phc2, Phf8, Pigs, Pik3cb, Pla2g7, Plcg2, Plekha3, Plekhg3, Plekhs1, Pmepa1, Prdm4, Prkcsh, Prkx, Prob1, Psg20, Ptger4, Ptgs2, Ptms, Ptprk,
Pvr, Pwwp3b, Rab21, Rarg, Rbm15b, Rbpms, Rcc2, Repin1, Rhbdd1, Rassf4, Rnf10, Rnf11, Rnf19b, Rnf24, Rnf39, Rock2, Rrs1, Rtn4, Samd4, Sestd1, Sf3b4, Sh3d19, Sh3rf1, Slain2, Slc16a2,
Slc22a23, Slc25a24, Slc38a1, Slc39a4, Slc44a2, Slc4a11, Slc6a6, Snx18, Socs6, Sod3, Sox4, Specc1, Spire2, Spsb1, Srf, Sync, Syt13, Syt8, Tapbp, Tbc1d9, Tcp11l1, Tead4, Tex15, Thsd4, Timp3,
Tmem132a, Tmem238l, Tmem248, Tnc, Tnip3, Tnni2, Tpm1, Tprn, Traf3, Trp53i11, Trp53inp2, Trpm6, Trpv4, Ttc39c, Ube2q2, Uprt, Vdr, Vmp1, Wfdc2, Wnt7b, Wnt9a, Wwc2, Ywhag, Zfp281, Zfpm2

Down-regulated or lower (250):
1110059E24Rik, 2510009E07Rik, 2610524H06Rik, Acaa2, Acat1, Acss1, Acy1, Adamts3, Adarb2, AI429214, Aldh6a1, Anapc13, Ankle1, Aprt, Arhgdib, Asb13, Atp5f1c, Atp5mc1, Atp5me, Atp5mf, Atp5mj, Atp5po, Atp6v1b1, B3galt5, BC003331,
Bhlha15, Blvra, Blvrb, Bpifb5, Ca2, Cage1, Camk4, Ccdc28b, Cd59b, Cdh1, Cdhr4, Cdkn3, Cenpm, Cfap410, Chchd6, Chek2, Chn2, Churc1, Cinp, Commd1, Cops4, Copz1, Coro2a, Cox14, Cox7a2,
Cox7b, Cox7c, Cpne7, Cryl1, Csn3, Cxcr4, Cyp3a63-ps, Dbi, Dctpp1, Dera, Dixdc1, Dnajc15, Dnajc19, Dpp4, Dynlt1a, Dynlt1f, Eea1, Eid1, Eif3i, Elapor1, Elp3, Elp6, Entpd1, Etfrf1, Etnk1,
Fam13a, Fam181b, Fgd5, Fh1, Fmc1, Focad, Folr1, Frg1, Gad1, Galm, Gcat, Gcnt1, Gins2, Gjb1, Gm10175, Gm13841, Gm6505, Gm8186, Gm8210, Gm8730, Gstm5, Gstz1, Haus1, Hddc2, Hddc3,
Hdhd3, Hivep3, Hsd17b10, Hsd17b11, Idh3g, Il15ra, Il33, Ints6l, Irx4, Isca1, Ivd, Kcnk5, Kyat3, Lage3, Lalba, Lamtor4, Lcn2, Ldhd, Lmo4, Maoa, Mcee, Mdh1, Med11, Metrn, Micos13,
Mid1, Mien1, Mknk1, Mlph, Mmaa, Mnd1, Mpg, Mrnip, Mrpl48, Mrpl51, Mrps16, Mrps28, Msra, Mterf2, Mtus1, Muc15, Naa38, Ndufa3, Ndufa5, Ndufa7, Ndufa9, Ndufb11, Ndufb2, Ndufb5, Ndufb9,
Ndufc1, Ndufc2, Ndufs5, Ndufv2, Nfyc, Nit2, Nmral1, Nrep, Nucb2, Ostc, Paip2b, Park7, Pde9a, Pdlim4, Pex10, Pigr, Plaat3, Plgrkt, Rbp7, Ppfibp2, Ppm1k, Ppp4r1l-ps, Pradc1, Prdx2, Prim1,
Prxl2b, Ptrh2, Rab29, Rfc2, Rfc4, Rida, Rims3, RP23-221P20.2, Rpl10a, Rpl11, Rpl3, Rpl35a, Rpl37a, Rpl9, Rplp1, Rps18, Rps21, Rps28, Rps29, Rps6, Rps8, Scn8a, Sdhd, Sec11c, Selenop,
Spp1, Slc16a9, Slc2a9, Slc66a2, Slitrk4, Smim7, Smyd5, Snapin, Snrnp25, Snrpd2, Snrpg, Sord, Sox5, Ss18l2, Ssr1, Ssr4, Stfa3, STRA13, Syne4, Taf7, TAZ, Tcf19, Tfap2b, Thrb, Timm17b,
Tle2, Tmc5, Tmed3, Tmem154, Tmem191, Tmem242, Tmem256, Tnfaip8, Tnfrsf18, Tomm7, Trappc1, Tspan12, Tspan15, Twf2, Uba52, Uqcc3, Uqcr10, Uqcr11, Uqcrb, Vkorc1, Wap, Wdr83os, Yju2b, Zcwpw1, Zfp791
